BCAT2 Gastrocnemius skeletal muscle Knockout GSE68915
Mus musculus, Enrichr library RNA-Seq Disease Gene and Drug Signatures from GEO

Study: GSE68915
Set type: genes differentially expressed between conditions of a GEO RNA-seq study
Resource: http://www.ncbi.nlm.nih.gov/geo/

Up-regulated or higher (497):
Ube2g2 Rpl35 Rpl31-ps8 Pdk4 Nme2 mt-Atp6 Mb Tecr Apoe Eef1b2 Macrod1 Atp5me Psmb7 Fhl1 Gsn Rplp1 Ube2b Klhl9 Rpl36 Rbm3 Thbs1 Cox6c Ccz1 Dcun1d5 Pdlim3
Krt17 Nfib Myl6 Rpl24 Gpx4 Perp Ssr4 Qki Asprv1 Immp1l Nphs1 Mbnl2 Ndufaf5 Fzd7 Gm10275 Itm2b Spns2 Tuba8 Retreg1 Rps24 Mpz Rab2a Chac1 Bccip Gm10177
Cst3 Rpl11 G0s2 Klhl31 Pigp Rps28 Slc38a4 Atp5mk Chrac1 Noct mt-Co3 Fkbp3 Dhrs7c Rpl36a Rpl13a Rpl8 Des Gyg1 Fkbp5 Eda2r Sbsn Eef1a1 Cab39 Kif5b Ddit4l
Fam174a Pik3ip1 Tcap Anxa1 Psmd8 Rps19 Rps27 Akr1a1 H2az1 Lgals3 Tnni2 Chchd3 Eif3h Ndufb11 Tma7 Fau Oaz1 Gm9794 Cdc50a Sub1 Rps11 Arf1 Rps13 Rps12 Cops9
Cfl2 Npm1 Timm23 2310002L09Rik Naa50 Pdlim5 Rps4x Ckm Ndufa5 Egln2 Tnfrsf12a Rmnd5a Uba52rt Lgals7 Mrpl12 Krtdap Uqcr11 Calm1 Fbxo32 Atp5f1e Rpl13 Rnf11 Psma7 Morf4l1 Ly6d
Ddx3x Ndufc2 Krt77 Snrpd2 Rab18 Tnni1 Rplp2 Rpl26 Polr2c Hspb8 Atp5pf Rpl28 Snrpe Hnrnpk Cox14 Ptp4a1 Pdcd5 Pet100 Eif4g2 Anxa8 Glrx3 Rpsa-ps10 Cebpd Hspb7 Rpl22
Cox8b Polr2k Csnk1a1 Pcbp2 Ndufb4c Aqp1 Hint1 Stat5b Ogn Tmod4 Rpl3 Slirp Zranb1 Smpx Ndufb6 Mpc2 Tmed7 Nek7 Rpl10 Tmem100 Srp9 Ctsd Slc16a3 Rps15a Ctsl
Cenpb Gm7536 Rpl9 Rtn2 Bod1 Ppia Rpl7 Rpl6 Adipor1 Atp5mf Set Psmb6 Slc25a4 Ctxn3 Ubb Srpra Sec61g Chchd2 Nol7 Glul Fth1 Ccn2 Maf1 Ubl3 Apod
Rps27a S100a10 Rpl37a Ndufs5 Rpl37 Rps2 Rpl10-ps3 Selenow Rps18 Krt79 Ttll7 Rps29 Cox7a2l mt-Nd3 Timm8b Naa20 Nr1d2 Rpl27a Selenop Rpl39-ps1 Gadd45g Cited2 Rps3 Cacng1 Dsp
Krt15 Phospho1 Rorc Trdn Dstn Ptma Eif5a Krt14 Sat1 Sypl1 Cox7c Rps23-ps1 Gucd1 Rps10 Bnip3l Lrrc58 Eif3e Mbnl1 Cnbp Ccn1 Rps27l Fam25a Spsb3 Hmgb1 Cdc34
Defb6 Gm10076 Gm10240 Rpl4 Cox16 Etf1 Rpl18a Uba52 Loricrin Eif3f Selenot Tmem38a Jsrp1 Tmem106b Myh7 Cdkn1a Ppp1cb Tob1 Rpl39 Atp5mg Rpl7a Rpl18 Rpl12 Apobec2 Slc38a6
Rps14 Dnaja2 Pof1b H3f3a Otud6b Eci1 Igfbp3 Dsg1a Tspan8 Ppp1r3c Xbp1 Psmb4 Actn3 Rps26 Mustn1 Syncrip Coq8a Pfdn5 Rps5 Csrp3 Hk2 Pmp22 Lyz2 Lpin1 Rps25
Inmt Pfdn4 Dek Ensa Rtraf Lypla1 Myom1 Hipk3 Rpl37rt Pla2g12a Rpl31 Rps12-ps3 Sgcb Cd63 Ybx1 Rilpl1 Rpl22l1 Smim10l1 Tmem256 Ptges3 Rpl21 Rps17 Gm15500 Rpl15-ps3 Ndufb8
Serinc3 Tmed2 Rpl35rt Pkia Mbp Klf10 Eif4a1 Rpl5 Gm94 Rpl14 Romo1 Lamp1 Cox7a2 Krt5 Emc4 Serpina3j Rpl15 Rabac1 Mss51 Rps6-ps4 Cpe Rps21 Myot Lmcd1 Ubxn6
Atf4 Map1lc3b Dmkn Ndufb4 Eif2s2 Rpl32 Rpl38 Lgalsl Cox7b Ube2d3 Rex1bd Ndufa2 Rps9 Naca Mcl1 Cst6 Arfgap2 Rpsa Rps7-ps3 Txnip S100a14 Krt10 Sln Ybx3 Rpl27
Art3 Ppp1r2 Zfand5 Dcn Pvalb Ssr3 Nsa2 Lamp2 Atp5mc1 Rab5a Gm5148 Calm4 Ndufa6 Slc12a2 Strn3 Vapa Gpx3 Npepl1 Mtln Chchd1 Gm10288 Rpl23 Eif3j2 Rpl30 Acyp2
Pfkfb3 Cystm1 Psmb1 Rpl41 Psmb3 Coxfa4 Gm13370 Ddrgk1 Rsrp1 Myl2 Rps23 Csde1 Ankrd2 Eif3j1 Rab3gap1 Tprg1l Myoz2 Elovl4 Tomm20 Rps16 Rpl10a Sar1b Uqcc2 Ppp1r14b Ndufa13
Ppp1r3a Flg2 Thap12 Fbxl3 Tmsb4x Mtdh Sqstm1 Tpt1 Psapl1 Rpl23a Trim63 Rps27rt Tpm3 Krt1 Paip2 Cryab Rps8 Mknk2 Btf3 Akt2 Rps3a1 Ptp4a3 Eif1 Dnajc21 Spink5
Myl3 Col17a1 Mrpl20 Sh3glb1 Tob2 Thbs4 Mybph Rps20 Gng5 Asb11 Gm8355 Rpl35a Cd9 Gm28438 Rab7 Rora Lce1m Drap1 Pnrc1 Dnajc19 Bnip3 Myl12a Mpc1 Asb5 Gm15427
Styx-ps H3f3b Rpl34 Rps7 Eif3m Tsc22d3 Anapc5 Adss1 Rack1 Rplp0 Rps15 Rps6 Rnf7 Rpl19 Bsg Tuba4a Rpl17 Map1lc3a Rpl27-ps3 Tmem140 Pink1 Uqcrq

Down-regulated or lower (498):
1700025G04Rik, Bltp2, 3425401B19Rik, 5031439G07Rik, Aacs, Abcd2, Acaa2, Acaca, Acadl, Acadm, Acads, Acadvl, Acat1, Acly, Aco2, Acox1, Acp5, Acsl1, Acss2, Acta1, Actc1, Adipoq, Adipor2, Agl, Agpat2,
AI464131, Aimp2, Ak1, Aldh1a7, Aldh2, Aldh4a1, Aldoa, Amd1, Amotl1, Ampd1, Amy1, Ank1, Ankrd23, Ano5, Anxa6, Aoc3, Aplp2, Aqp4, Asb10, Asb2, Atp1a2, Atp1b2, Atp2a1, Atp5f1a, Atp5f1b,
Atp5mc2, Atp5pd, Atp5po, Atp8a1, B2m, B3galnt2, Bace1, Bcat2, Bckdha, Bckdk, Bin1, Bpgm, C3, Ca3, Cacna1s, Calm2, Camk2a, Cand2, Casq1, Cat, Cav1, Cav2, Cavin1, Ccdc80, Cd151,
Cd1d1, Cd36, Cdh5, Cdo1, Ces1d, Ces1f, Cfd, Chchd10, Chpt1, Cidec, Ckmt2, Clcn1, Clic5, Clip1, Cmya5, Coa5, Col15a1, Col1a1, Col1a2, Col3a1, Col4a1, Col4a2, Col5a1, Col5a2, Col5a3,
Col6a1, Col6a2, Col6a3, Coq10a, Coq5, Coq9, Cox4i1, Cox5a, Cox5b, Cox6a2, Cox6b1, Cox7a1, Cpeb1, Cpt2, Crat, Cs, Ctsb, Cuedc1, Cyb5a, Cyb5b, Cyc1, Cyp2e1, Ilrun, Dbi, Ddx17,
Ddx5, Decr1, Dennd4b, Dgat2, Dhdh, Dlat, Dlst, Dmpk, Dpt, Dst, Dusp3, Dync1h1, Dynll2, E2f6, Ech1, Echs1, Eef1a2, Eef1g, Ehbp1l1, Ehd2, Eif4g1, Eno1, Eno3, Entpd4, Epas1,
Ephx2, Eprs1, Etfa, Etfb, Etfdh, Exoc7, Fabp3, Fabp4, Fam131a, Fasn, Fbxo3, Fbxo40, Fermt2, Fh1, Flnc, Fn1, Fndc5, Fsd2, Fstl1, Ftl1, Fxr1, Fyco1, Gapdh, Gdap1, Ghr,
Gm10221, Atp6-ps, Gm13340, Mtrnr2l7, GM20721, Gm29216, Gvin2, Gm7336, Gm8116, Gmpr, Gnas, Gnpat, Golga4, Got1, Got2, Gpam, Gpd1, Gstz1, Gys1, H2-D1, H2-K1, Hadh, Hadha, Hadhb,
Hba-a1, Hba-a2, Hbb-bs, Hbb-bt, Hdlbp, Hibch, Hjv, Hnrnpa2b1, Hp, Hrc, Hsp90ab1, Hspa9, Hspb6, Hspd1, Hspg2, Huwe1, Idh3a, Idh3g, Ifi27l2a, Igf1, Igfbp5, Immt, Inppl1, Insig1, Isca1,
Itgb1bp2, Itm2a, Ivd, Jak1, Jph1, Jph2, Kcng4, Kcnj11, Kif1b, Kmt5a, Ksr1, Ky, Lamc1, Larp1, Lars2, Ldha, Ldhb, Ldhd, Lep, Lgals1, Lipe, Lmod3, Lpl, Lrpprc, Lrrc20,
Lrrc30, Lrrfip1, Ltbp4, Lum, Lynx1, Man2a2, Map4, Map7d1, Mapk14, Mat2a, Mcam, Mdh1, Mdh2, Me1, Mettl21c, Mfn1, Mfn2, Mgll, Mgst1, Mical2, Mlec, Mlf1, Mmd, Mrpl42, Msrb1,
Msrb3, mt-Co1, mt-Co2, mt-Cytb, mt-Nd1, mt-Nd2, mt-Nd4, mt-Nd4l, mt-Nd5, mt-Nd6, Mtus1, Mup10, Mup18, Myadm, Mybpc1, Mybpc2, Myh1, Myh2, Myh4, Myl1, Mylpf, Mylk2, Mylk4, Myom2, Myoz1,
Nabp1, Nap1l4, Ndrg2, Ndufa10, Ndufa8, Ndufa9, Ndufb3, Ndufb5, Ndufb9, Ndufs1, Ndufs2, Ndufv2, Neb, Nedd4, Nek9, Neurl1a, Nexn, Nfic, Nid1, Nipsnap2, Nkain1, Nmrk2, Nnmt, Nomo1, Nrap,
Nrep, Nudt4, Obscn, Ogdh, Opa1, Orm1, Oxct1, Pabpc4, Padi2, Palld, Pank3, Park7, Pbxip1, Pck1, Pcp4l1, Pcx, Pde4a, Pde4dip, Pdha1, Pdhb, Perm1, Pex19, Pfkm, Pgam2, Pgd,
Pgk1, Pgm2, Phka1, Phkb, Phkg1, Phyh, Gpi1, Pitpna, Pkm, Plaat3, Plcd4, Plec, Plin1, Plin2, Plin4, Plpp7, Plxnd1, Pmpcb, Pnpla2, Pnpla3, Ppm1b, Ppm1l, Ppp1r12b, Ppp2r3a, Ppp2r5a,
Pptc7, Prdx2, Prdx3, Prkab2, Prkag3, Prnp, Prxl2b, Psap, Psme4, Ptp4a2, Ptpn3, Pxdn, Pygl, Pygm, Rabep2, Rbp4, Retn, Retnla, Rgs5, Rhoq, Rpl3l, Rps6ka2, Rtn4, Ryr1, Sbk2,
Scd1, Scd2, Schip1, Scn1b, Scn4a, Scn4b, Sdha, Sdhb, Sdhc, Sdhd, Serf2, Serpinf1, Serpinh1, Sh3bgr, Shisa4, Slc1a5, Slc25a1, Slc25a10, Slc25a11, Slc25a12, Slc25a3, Slc37a4, Slc41a3, Smad3, Smox,
Smtnl2, Smyd1, Sncg, Sod2, Sparc, Sparcl1, Speg, Sptbn1, Srebf1, Srl, Srrm2, Sspn, Stac3, Steap4, Stim1, Sucla2, Suclg1, Svil, Synm, Synpo2, Synpo2l, Sypl2, Tacc2, Taldo1, Tcea3,
Tead1, Thrsp, Tkt, Tle5, Tmem109, Tmem143, Tmem182, Tmem233, Tmem38b, Tmod1, Tnfaip2, Tnnt3, Tns1, Tpi1, Tpm1, Tpm2, Tpt1-ps3, Trak1, Trap1, Trf, Trp53inp2, Ttn, Tuba1a, Tuba1b, Tufm,
Uaca, Ubc, Ube2r2, Ubr4, Ubr5, Unc45b, Uqcc1, Uqcrb, Uqcrc1, Uqcrc2, Uqcrfs1, Uqcrh, Usp13, Usp47, Vdac1, Vegfa, Vwa8, Wdtc1, Wnk1, Xirp2, Ywhab, Ywhae, Ywhag, Zfp106
